Gene set: CPC002 HA1E 24H-sb 431542-10.0
Species: Homo sapiens
Database: Enrichr library LINCS L1000 Chem Pert
Set type: genes differentially expressed after treatment with a drug or compound
Resource: https://clue.io/

Up-regulated or higher (35):
- HSPA13 (heat shock protein family A (Hsp70) member 13)
- SMIM2 (small integral membrane protein 2)
- CTNNAL1 (catenin alpha like 1)
- WASHC3 (WASH complex subunit 3)
- TASOR2 (transcription activation suppressor family member 2)
- ARHGAP28 (Rho GTPase activating protein 28)
- KAT8 (lysine acetyltransferase 8)
- KCNK7 (potassium two pore domain channel subfamily K member 7)
- GABRR2 (gamma-aminobutyric acid type A receptor subunit rho2)
- ATP2B2 (ATPase plasma membrane Ca2+ transporting 2)
- ITCH (itchy E3 ubiquitin protein ligase)
- ETAA1 (ETAA1 activator of ATR kinase)
- FAM182B (family with sequence similarity 182 member B)
- ARHGEF3 (Rho guanine nucleotide exchange factor 3)
- TADA3 (transcriptional adaptor 3)
- AHR (aryl hydrocarbon receptor)
- LIMCH1 (LIM and calponin homology domains 1)
- ITGB1BP1 (integrin subunit beta 1 binding protein 1)
- SPICE1 (spindle and centriole associated protein 1)
- CCDC144A (coiled-coil domain containing 144A)
- BMP7 (bone morphogenetic protein 7)
- IFT122 (intraflagellar transport 122)
- HTR3A (5-hydroxytryptamine receptor 3A)
- APOBEC3A (apolipoprotein B mRNA editing enzyme catalytic subunit 3A)
- SH3BP5 (SH3 domain binding protein 5)
- EDNRB (endothelin receptor type B)
- CAPZA2 (capping actin protein of muscle Z-line subunit alpha 2)
- RBMX (RNA binding motif protein X-linked)
- CYP1A2 (cytochrome P450 family 1 subfamily A member 2)
- ALDH9A1 (aldehyde dehydrogenase 9 family member A1)
- ALDOA (aldolase, fructose-bisphosphate A)
- GTF2E2 (general transcription factor IIE subunit 2)
- ASPN (asporin)
- DNAI2 (dynein axonemal intermediate chain 2)
- CLEC1B (C-type lectin domain family 1 member B)

Down-regulated or lower (114):
- CYB5B (cytochrome b5 type B)
- NR3C1 (nuclear receptor subfamily 3 group C member 1)
- CRCT1 (cysteine rich C-terminal 1)
- B9D2 (B9 domain containing 2)
- ADAM18 (ADAM metallopeptidase domain 18)
- PIGB (phosphatidylinositol glycan anchor biosynthesis class B)
- CARMIL1 (capping protein regulator and myosin 1 linker 1)
- SSBP2 (single stranded DNA binding protein 2)
- DNAJC4 (DnaJ heat shock protein family (Hsp40) member C4)
- NUS1P3 (NUS1 pseudogene 3)
- PTGER4 (prostaglandin E receptor 4)
- RENBP (renin binding protein)
- ADARB1 (adenosine deaminase RNA specific B1)
- ZNF862 (zinc finger protein 862)
- TANC2 (tetratricopeptide repeat, ankyrin repeat and coiled-coil containing 2)
- CLCN7 (Cl-/H+ antiporter 7)
- IGFBP2 (insulin like growth factor binding protein 2)
- RADX (RPA1 related single stranded DNA binding protein, X-linked)
- USP22 (ubiquitin specific peptidase 22)
- PDIA6 (protein disulfide isomerase family A member 6)
- COL4A3 (collagen type IV alpha 3 chain)
- TSKU (tsukushi, small leucine rich proteoglycan)
- AGK (acylglycerol kinase)
- ATP8A1 (ATPase phospholipid transporting 8A1)
- HBB (hemoglobin subunit beta)
- PSMD9 (proteasome 26S subunit, non-ATPase 9)
- OAZ2 (ornithine decarboxylase antizyme 2)
- DKFZP434A062 (uncharacterized LOC26102)
- CD36 (CD36 molecule (CD36 blood group))
- NOP14-AS1 (NOP14 antisense RNA 1)
- BEX4 (brain expressed X-linked 4)
- XBP1 (X-box binding protein 1)
- GNB5 (G protein subunit beta 5)
- HNRNPA3 (heterogeneous nuclear ribonucleoprotein A3)
- REX1BD (required for excision 1-B domain containing)
- PTPN21 (protein tyrosine phosphatase non-receptor type 21)
- GYS1 (glycogen synthase 1)
- CYP2R1 (cytochrome P450 family 2 subfamily R member 1)
- CNOT8 (CCR4-NOT transcription complex subunit 8)
- ADCY2 (adenylate cyclase 2)
- ATP2C1 (ATPase secretory pathway Ca2+ transporting 1)
- DHRS2 (dehydrogenase/reductase 2)
- NOTCH1 (notch receptor 1)
- FASTKD1 (FASTK mitochondrial RNA regulator 1)
- ATP2B3 (ATPase plasma membrane Ca2+ transporting 3)
- LILRB3 (leukocyte immunoglobulin like receptor B3)
- ID3 (inhibitor of DNA binding 3)
- DLGAP4 (DLG associated protein 4)
- CCDC59 (coiled-coil domain containing 59)
- DCAF11 (DDB1 and CUL4 associated factor 11)
- CDH6 (cadherin 6)
- SLC27A3 (solute carrier family 27 member 3)
- DTX2 (deltex E3 ubiquitin ligase 2)
- HTT (huntingtin)
- FNDC4 (fibronectin type III domain containing 4)
- ID4 (inhibitor of DNA binding 4)
- COL8A1 (collagen type VIII alpha 1 chain)
- RGS2 (regulator of G protein signaling 2)
- CIZ1 (CDKN1A interacting zinc finger protein 1)
- RELB (RELB proto-oncogene, NF-kB subunit)
- FAIM (Fas apoptotic inhibitory molecule)
- CBFA2T2 (CBFA2/RUNX1 partner transcriptional co-repressor 2)
- ZNF132 (zinc finger protein 132)
- PRCP (prolylcarboxypeptidase)
- H2BC8 (H2B clustered histone 8)
- PPIE (peptidylprolyl isomerase E)
- PXN (paxillin)
- F11R (F11 receptor)
- GGA2 (golgi associated, gamma adaptin ear containing, ARF binding protein 2)
- SLC5A6 (solute carrier family 5 member 6)
- DDX3X (DEAD-box helicase 3 X-linked)
- CNOT3 (CCR4-NOT transcription complex subunit 3)
- GRIK1 (glutamate ionotropic receptor kainate type subunit 1)
- STAMBP (STAM binding protein)
- KCNJ16 (potassium inwardly rectifying channel subfamily J member 16)
- EIF5A (eukaryotic translation initiation factor 5A)
- C11orf71 (chromosome 11 open reading frame 71)
- IL17RC (interleukin 17 receptor C)
- GABPB1 (GA binding protein transcription factor subunit beta 1)
- CBX8 (chromobox 8)
- PPFIBP2 (PPFIB scaffold protein 2)
- CAPN10 (calpain 10)
- ERLIN1 (ER lipid raft associated 1)
- VIPAS39 (VPS33B interacting protein, apical-basolateral polarity regulator, spe-39 homolog)
- PSMC6 (proteasome 26S subunit, ATPase 6)
- TCF12 (transcription factor 12)
- CEP72 (centrosomal protein 72)
- BCLAF1 (BCL2 associated transcription factor 1)
- DYRK1B (dual specificity tyrosine phosphorylation regulated kinase 1B)
- EDN2 (endothelin 2)
- GULP1 (GULP PTB domain containing engulfment adaptor 1)
- IL22RA1 (interleukin 22 receptor subunit alpha 1)
- HIPK3 (homeodomain interacting protein kinase 3)
- BAP1 (BRCA1 associated deubiquitinase 1)
- CDHR1 (cadherin related family member 1)
- JUN (Jun proto-oncogene, AP-1 transcription factor subunit)
- CHRNA4 (cholinergic receptor nicotinic alpha 4 subunit)
- CHD8 (chromodomain helicase DNA binding protein 8)
- PRB1 (proline rich protein BstNI subfamily 1)
- ERBIN (erbb2 interacting protein)
- CTDSP1 (CTD small phosphatase 1)
- RRN3 (RNA polymerase I transcription factor RRN3)
- C5 (complement C5)
- EDEM3 (ER degradation enhancing alpha-mannosidase like protein 3)
- MAPKAPK2 (MAPK activated protein kinase 2)
- TRIM13 (tripartite motif containing 13)
- ST8SIA3 (ST8 alpha-N-acetyl-neuraminide alpha-2,8-sialyltransferase 3)
- CLEC7A (C-type lectin domain containing 7A)
- CTDP1 (CTD phosphatase 1)
- AKT1 (AKT serine/threonine kinase 1)
- RECK (reversion inducing cysteine rich protein with kazal motifs)
- GRIP2 (glutamate receptor interacting protein 2)
- DBH (dopamine beta-hydroxylase)
- IGFBP1 (insulin like growth factor binding protein 1)
